Organism: Homo sapiens
Source: Enrichr library LINCS L1000 Chem Pert
Set type: genes differentially expressed after treatment with a drug or compound
Resource: https://clue.io/

Up-regulated or higher (50):
ABAT ADCY1 AGT AHNAK AKR1C1 AKR1C2 AKR1C3 ALDH6A1 ANK3 BST2 CCNG2 CEBPA CPS1 CX3CR1 DEFB1 DNAJC12 ERBB2 FGFR3 FOXO4 GATM GRAMD2B GSTA4 HMGCS1 HMGCS2 ID4
IFI44L IFIT1 KYNU LEF1 MAGED1 MFAP2 MINDY1 MPC2 NOTCH2 PBLD PDZK1 PFKM PIK3R1 PLAC8 RGS2 RHOBTB3 SIDT2 SLC27A2 SLC4A4 TFF1 TMT1A TPD52L1 TXNIP UGT2B28 VCAM1

Down-regulated or lower (47):
LUM CD9 MMD TSPAN4 NCK1 HACD3 CCN2 TFRC JAG1 EIF5A CXADR ADAM9 TPM2 NT5E PHLDA1 NFE2L3 KCNMA1 ITGA6 TENT4A ODC1 KLK10 EPAS1 MMP3 CD24 MAFF
NOP56 CAV1 ERG BTG3 RGCC CYP4B1 FILIP1L PLN ME2 SHB HSPD1 IER3 MCAM DUSP6 LOC100505650 ICAM1 STEAP1 SULF1 IFRD2 TM4SF1 TGFBR2 MMP9

Gene list: LJP007 HEPG2 24H-PD-0325901-0.12
